Organism: Homo sapiens
Source: Harmonizome dataset CMAP Signatures of Differentially Expressed Genes for Small Molecules
Set type: small molecule perturbation
Association: gene-small molecule associations by differential expression of gene following small molecule perturbation
Measurement: gene expression by microarray

Increased expression (97):
- SLC9A8 (solute carrier family 9 member A8)
- BCAN (brevican)
- RNASE1 (ribonuclease A family member 1, pancreatic)
- DYNC1I1 (dynein cytoplasmic 1 intermediate chain 1)
- TK2 (thymidine kinase 2)
- NPPA (natriuretic peptide A)
- NCDN (neurochondrin)
- SLC8B1 (solute carrier family 8 member B1)
- PPP4R4 (protein phosphatase 4 regulatory subunit 4)
- FGB (fibrinogen beta chain)
- F13A1 (coagulation factor XIII A chain)
- BAX (BCL2 associated X, apoptosis regulator)
- EPHB2 (EPH receptor B2)
- IRS2 (insulin receptor substrate 2)
- CHRNG (cholinergic receptor nicotinic gamma subunit)
- HR (HR lysine demethylase and nuclear receptor corepressor)
- PPFIA3 (PPFI scaffold protein A3)
- VIM (vimentin)
- SPTB (spectrin beta, erythrocytic)
- ST3GAL4 (ST3 beta-galactoside alpha-2,3-sialyltransferase 4)
- GLIPR1 (GLI pathogenesis related 1)
- GLRA3 (glycine receptor alpha 3)
- HFE (homeostatic iron regulator)
- PVT1 (Pvt1 oncogene)
- DDO (D-aspartate oxidase)
- PCDH17 (protocadherin 17)
- FLJ22184
- ITPKC (inositol-trisphosphate 3-kinase C)
- FH (fumarate hydratase)
- ACKR5 (atypical chemokine receptor 5)
- PITX1 (paired like homeodomain 1)
- SERPINB9 (serpin family B member 9)
- STMN1 (stathmin 1)
- ZNF76 (zinc finger protein 76)
- RARA (retinoic acid receptor alpha)
- DLC1 (DLC1 Rho GTPase activating protein)
- AP1S1 (adaptor related protein complex 1 subunit sigma 1)
- ARVCF (ARVCF delta catenin family member)
- BUB1 (BUB1 mitotic checkpoint serine/threonine kinase)
- GYPB (glycophorin B (MNS blood group))
- KIAA0319L (KIAA0319 like)
- PRR4 (proline rich 4)
- VDR (vitamin D receptor)
- FADS2 (fatty acid desaturase 2)
- DDR1-DT (DDR1 divergent transcript)
- SEMA6B (semaphorin 6B)
- SLC6A16 (solute carrier family 6 member 16)
- SIRT5 (sirtuin 5)
- PCDHB3 (protocadherin beta 3)
- ATG10 (autophagy related 10)
- RRAGD (Ras related GTP binding D)
- IL6R (interleukin 6 receptor)
- ALDH4A1 (aldehyde dehydrogenase 4 family member A1)
- THAP9 (THAP domain containing 9)
- ZMIZ2 (zinc finger MIZ-type containing 2)
- RAB6A (RAB6A, member RAS oncogene family)
- MINK1 (misshapen like kinase 1)
- ZNF37BP (zinc finger protein 37B, pseudogene)
- TRIM36 (tripartite motif containing 36)
- CCDC71 (coiled-coil domain containing 71)
- AKAP5 (A-kinase anchoring protein 5)
- SPOCK2 (SPARC (osteonectin), cwcv and kazal like domains proteoglycan 2)
- ZNF134 (zinc finger protein 134)
- SLC48A1 (solute carrier family 48 member 1)
- PTHLH (parathyroid hormone like hormone)
- TARP (TCR gamma alternate reading frame protein)
- TBX19 (T-box transcription factor 19)
- ORAI2 (ORAI calcium release-activated calcium modulator 2)
- SLC12A6 (solute carrier family 12 member 6)
- SLN (sarcolipin)
- SGCG (sarcoglycan gamma)
- DYNC1LI2 (dynein cytoplasmic 1 light intermediate chain 2)
- PAPPA2 (pappalysin 2)
- NR2E3 (nuclear receptor subfamily 2 group E member 3)
- NR2F1 (nuclear receptor subfamily 2 group F member 1)
- GREB1L (GREB1 like retinoic acid receptor coactivator)
- CES3 (carboxylesterase 3)
- FUS (FUS DNA/RNA binding protein)
- ATP6V0A2 (ATPase H+ transporting V0 subunit a2)
- SLC16A4 (solute carrier family 16 member 4)
- SPEG (striated muscle enriched protein kinase)
- MAN2A2 (mannosidase alpha class 2A member 2)
- TBC1D2 (TBC1 domain family member 2)
- CLDN11 (claudin 11)
- CDH6 (cadherin 6)
- ACAA2 (acetyl-CoA acyltransferase 2)
- NCR2 (natural cytotoxicity triggering receptor 2)
- LCOR (ligand dependent nuclear receptor corepressor)
- SYT13 (synaptotagmin 13)
- GGT1 (gamma-glutamyltransferase 1)
- HIRA (histone cell cycle regulator)
- ATF7IP (activating transcription factor 7 interacting protein)
- DSC2 (desmocollin 2)
- CSTF2T (cleavage stimulation factor subunit 2 tau variant)
- TCF7L2 (transcription factor 7 like 2)
- TRAK1 (trafficking kinesin protein 1)
- CDC42EP3 (CDC42 effector protein 3)

Decreased expression (97):
A1CF, ACAD10, ACTR8, ADGRG2, AGPAT3, ALPK1, AMPD2, ARID3B, BCL11B, BTBD8, C19orf73, C8orf44, C8ORF60, CDKL3, CEACAM4, CHAC1, CHST11, CNNM1, CNR2, CPPED1, CXADR, DGAT1, DHX35, EEF2KMT, ENTREP1,
ETAA1, EXO5, F8, FBXL6, FOXN2, GFI1, GLB1L, GLB1L2, GMEB1, GNAZ, GNG4, HSD17B1, IFIT5, IFNAR1, IL22, IMPDH1, INKA2, KCNN1, KCTD7, KRI1, LHX1, LY6D, LYRM9, LZTS3, MAFB,
MANBA, MAPKBP1, MEIS2, MFSD11, MMP15, MXD3, NDE1, NOCT, OLFML2A, PACS1, PCDHA6, PCYT2, PEX26, PIM2, PLEKHB1, PTPRE, RAB3D, RNPEPL1, RPGRIP1L, SAV1, SCN1B, SHARPIN, SIK1, SLC35C1, SREK1IP1,
STAG3, STAG3L1, STBD1, STK16, STX1A, TBC1D17, TBC1D19, TCP10L3, TMEM120B, TRABD, TRAIP, TSPYL2, TTC9, VASH1, VPS50, ZBTB6, ZDHHC18, ZKSCAN3, ZNF428, ZNF767P, ZNF862, ZSCAN2

Gene set: aconitine-2776
